Set: LJP006 MCF10A 3H-GSK-2126458-0.04
Species: Homo sapiens
Database: Enrichr library LINCS L1000 Chem Pert
Set type: genes differentially expressed after treatment with a drug or compound
Resource: https://clue.io/

Up-regulated or higher (86):
- ABHD4 (abhydrolase domain containing 4, N-acyl phospholipase B)
- ADAM28 (ADAM metallopeptidase domain 28)
- ADGRG6 (adhesion G protein-coupled receptor G6)
- AKR1C1 (aldo-keto reductase family 1 member C1)
- AKR1C2 (aldo-keto reductase family 1 member C2)
- AKR1C3 (aldo-keto reductase family 1 member C3)
- ANK3 (ankyrin 3)
- ATP10D (ATPase phospholipid transporting 10D (putative))
- BLNK (B cell linker)
- BNIP3L (BCL2 interacting protein 3 like)
- BTG1 (BTG anti-proliferation factor 1)
- CBLB (Cbl proto-oncogene B)
- CCNG2 (cyclin G2)
- CDKN1B (cyclin dependent kinase inhibitor 1B)
- CDKN1C (cyclin dependent kinase inhibitor 1C)
- CFH (complement factor H)
- CHIC2 (cysteine rich hydrophobic domain 2)
- CHRDL1 (chordin like 1)
- CLEC2B (C-type lectin domain family 2 member B)
- COL9A2 (collagen type IX alpha 2 chain)
- CPA3 (carboxypeptidase A3)
- CXCL12 (C-X-C motif chemokine ligand 12)
- CXCR4 (C-X-C motif chemokine receptor 4)
- DUSP1 (dual specificity phosphatase 1)
- EFEMP1 (EGF-like fibulin extracellular matrix protein 1)
- EFHD1 (EF-hand domain family member D1)
- ERBB3 (erb-b2 receptor tyrosine kinase 3)
- FBN1 (fibrillin 1)
- FCER1A (Fc epsilon receptor Ia)
- FKBP5 (FKBP prolyl isomerase 5)
- GAREM1 (GRB2 associated regulator of MAPK1 subtype 1)
- GATA3 (GATA binding protein 3)
- GBP2 (guanylate binding protein 2)
- GPC3 (glypican 3)
- GPX3 (glutathione peroxidase 3)
- GPX4 (glutathione peroxidase 4)
- GULP1 (GULP PTB domain containing engulfment adaptor 1)
- HBP1 (HMG-box transcription factor 1)
- HERPUD1 (homocysteine inducible ER protein with ubiquitin like domain 1)
- HOXA5 (homeobox A5)
- HOXC6 (homeobox C6)
- HSD17B11 (hydroxysteroid 17-beta dehydrogenase 11)
- ID2 (inhibitor of DNA binding 2)
- IRS2 (insulin receptor substrate 2)
- KLHL24 (kelch like family member 24)
- LOX (lysyl oxidase)
- MFAP5 (microfibril associated protein 5)
- MGP (matrix Gla protein)
- NEBL (nebulette)
- NR2F6 (nuclear receptor subfamily 2 group F member 6)
- NUPR1 (nuclear protein 1, transcriptional regulator)
- PAPSS2 (3'-phosphoadenosine 5'-phosphosulfate synthase 2)
- PAWR (pro-apoptotic WT1 regulator)
- PBX3 (PBX homeobox 3)
- PDCD4 (programmed cell death 4)
- PDGFRA (platelet derived growth factor receptor alpha)
- PHACTR2 (phosphatase and actin regulator 2)
- PIK3IP1 (phosphoinositide-3-kinase interacting protein 1)
- PNRC1 (proline rich nuclear receptor coactivator 1)
- PRKD1 (protein kinase D1)
- PSD3 (pleckstrin and Sec7 domain containing 3)
- PTGIS (prostaglandin I2 synthase)
- PTK2 (protein tyrosine kinase 2)
- PXDN (peroxidasin)
- RGS2 (regulator of G protein signaling 2)
- SESN1 (sestrin 1)
- SKAP2 (src kinase associated phosphoprotein 2)
- SLC1A1 (solute carrier family 1 member 1)
- SNAP23 (synaptosome associated protein 23)
- SOX4 (SRY-box transcription factor 4)
- SPOCK1 (SPARC (osteonectin), cwcv and kazal like domains proteoglycan 1)
- SYNE2 (spectrin repeat containing nuclear envelope protein 2)
- TCF4 (transcription factor 4)
- TFPI (tissue factor pathway inhibitor)
- TJP2 (tight junction protein 2)
- TLE1 (TLE family member 1, transcriptional corepressor)
- TMED2 (transmembrane p24 trafficking protein 2)
- TMT1A (thiol methyltransferase 1A)
- TRPS1 (transcriptional repressor GATA binding 1)
- TSC22D3 (TSC22 domain family member 3)
- TUSC3 (tumor suppressor candidate 3)
- TXNIP (thioredoxin interacting protein)
- VAV3 (vav guanine nucleotide exchange factor 3)
- VCAN (versican)
- VNN1 (vanin 1)
- WIPI1 (WD repeat domain, phosphoinositide interacting 1)

Down-regulated or lower (84):
HES1, NXT1, LIF, CCND1, FOSL1, GPRC5A, DUSP2, NETO2, EREG, LCP1, MYC, TACSTD2, EMP1, POLR1C, JUN, CSTA, WFDC2, ETS2, SFN, DUSP4, ADORA2B, XBP1, ZFP36L1, EPHA2, RPS4Y1,
GLIPR1, GRIA2, EGR2, CEACAM5, RIPK4, CDC25A, EGR1, C2CD2, LMO2, S100A2, ITGA6, IER3, PNP, JMJD6, HMGCS1, MUC4, KRT13, DUSP6, HSPA1A, GNAS, SDC4, TMEM158, NOP2, CXCL8, CCL20,
RUNX3, NELL2, HCAR3, HBEGF, SCG5, UTP3, OLFM4, G0S2, AQP3, NTRK2, MUC5B, YRDC, CHORDC1, FCGBP, MAT2A, DDX3Y, IER2, EFHD2, PLAGL2, DUSP5, CEACAM6, MAP2K3, SNAP25, HBB, DNAJC2,
KDM5D, PHLDA2, RRS1, EGR3, GRPEL1, NOP56, PHLDA1, SATB2, LGALS3BP
